Gene set: SLC4A2
Species: Homo sapiens
Database: Harmonizome dataset CM4AI KOLF21J CRISPRi Gene Perturbation Atlas
Description: solute carrier family 4 (anion exchanger), member 2.  (NCBI Entrez Gene Database, 6522)
Set type: gene perturbation
Association: gene-gene perturbation associations by differential expression of gene A following perturbation of gene B
Measurement: gene expression by RNA-seq

Increased expression (261):
FBXL8, CSMD3, MEI1, GABRA2, SSTR3, C19orf67, GPR20, GPR22, MYCT1, BRINP2, THRSP, CXCL2, PTH2, HBA1, CLEC19A, SLC46A3, OR52A5, RSPH6A, SPINK1, DNASE1L2, TSGA13, UGT1A8, RAX, PCDHB8, TNFSF15,
MYBPC1, DRP2, FSCN3, GMFG, IL18R1, SGCG, FGF4, FGF6, TWIST2, HIGD1C, ADAMTS18, CD34, NEUROD1, LOXL4, NLRP5, NMUR2, MUSK, ATP1A4, RGPD3, SLC28A3, CRIP1, SMC1B, MAGED4, C8orf74, NUDT18,
S100A2, TAS2R13, RSPH1, ATG4A, BANF2, GPR52, LOC124900192, EIF2S3B, OTOA, OR10H5, RAG2, SCEL, MUSTN1, SPATA25, OR51M1, KCND3, ATP4B, LEKR1, H1-6, NIBAN3, TENT5C, TEKTL1, ZC3H11C, C17orf114, LOC122526780,
INSYN1, IHO1, TENT5D, H2AC1, SPATA46, CALHM5, MINAR1, GDF9, HAL, OOSP1, GJA4, CCDC116, ABCC2, COL20A1, STKLD1, CHADL, FGF21, VTN, AKR7L, VWA5B2, MS4A4A, ZNF582, COL19A1, P2RY8, MIA,
MYH13, S1PR5, NPNT, NPIPB9, HCN2, SCN10A, TMIE, POMC, HBA2, SLC22A16, SACK1A, KCNK13, FNDC1, CALHM2, SPINK9, AKNAD1, CPA4, TREH, CDH18, APOC2, HUS1B, CCDC22, HCLS1, XK, WFDC6,
INHA, CCL25, RNF112, DYDC1, EFCAB3, GSTT2B, KLHL1, ARR3, CLRN1, S100Z, PKHD1L1, ANKRD65, IL1A, KLK15, GSDMA, CASQ2, TM4SF19, ZNF831, MB, GJC2, BHLHA15, GOLGA8H, GOLGA8Q, CCDC170, GCNT3,
OSR1, SLC25A34, ZNF843, KLK2, ASTL, MUC7, PRR35, GLRB, ATP10A, OR4D1, SOSTDC1, TRIM7, OR13G1, OR52N2, EBF3, PDCD1, GPBAR1, MAPK11, CD177, AGR2, ECM1, DEFB134, MC5R, FUT6, POTEF,
ABCA13, PLGLB2, EPX, SLITRK1, CMPK2, ANKRD62, SLITRK3, ADAM21, ST18, RPA4, ACAN, TMEM156, LY6G5C, TICAM1, RTN4RL1, CPO, PRAP1, TRPM8, APOB, PHOSPHO2, LCP2, GABRD, GHDC, CHRNA4, TNNC1,
ZNF487, RSF1, H2AC21, SPTSSA, SLC17A5, NCEH1, FAM53A, SLC35F3, DNPH1, SSB, SON, NLRP2, SPATA2, MAN2B2, MDP1, SDCBP2, DMAC1, CEP295, RPS25, RGS17, PRPS2, MCM4, SBK2, GTF2IRD2, BTN3A3,
FBXO48, VTCN1, MIEF2, PLK5, ARL2, IDO2, TBC1D22A, ATG16L2, FAXDC2, ARHGEF17, GNB5, SEPTIN3, MAGI3, UQCC3, U2SURP, SWI5, CTDSPL2, CCDC88C, RPA2, SLC25A35, WDR37, KCNJ14, LTV1, SPATA6L, LRRTM3,
KLHL13, GALNT14, RBCK1, BBOX1, MAN2A1, SLC71A2, KIAA1549L, TOX, QTMAN, PABIR2, NRL

Decreased expression (127):
- SERP2 (stress associated endoplasmic reticulum protein family member 2)
- C7orf78 (chromosome 7 open reading frame 78)
- LURAP1 (leucine rich adaptor protein 1)
- F8 (coagulation factor VIII)
- NANOS1 (nanos C2HC-type zinc finger 1)
- POU3F4 (POU class 3 homeobox 4)
- TMEM213 (transmembrane protein 213)
- SERPINB4 (serpin family B member 4)
- HTRA2 (HtrA serine peptidase 2)
- ITIH4 (inter-alpha-trypsin inhibitor heavy chain 4)
- AP1S2 (adaptor related protein complex 1 subunit sigma 2)
- CDKL4 (cyclin dependent kinase like 4)
- RASL10A (RAS like family 10 member A)
- SPTLC3 (serine palmitoyltransferase long chain base subunit 3)
- LGR5 (leucine rich repeat containing G protein-coupled receptor 5)
- CDH9 (cadherin 9)
- TNFAIP3 (TNF alpha induced protein 3)
- BIN2 (bridging integrator 2)
- GADL1 (GAD like acidic amino acid decarboxylase 1)
- CX3CL1 (C-X3-C motif chemokine ligand 1)
- IRX4 (iroquois homeobox 4)
- SERPINE3 (serpin family E member 3)
- LIN37 (lin-37 DREAM MuvB core complex component)
- IL17D (interleukin 17D)
- ATG9B (autophagy related 9B)
- MPZL2 (myelin protein zero like 2)
- NPIPA6 (nuclear pore complex interacting protein family, member A6)
- NOS2 (nitric oxide synthase 2)
- TEKT3 (tektin 3)
- GCSAM (germinal center associated signaling and motility)
- IGSF6 (immunoglobulin superfamily member 6)
- TF (transferrin)
- CMKLR1 (chemerin chemokine-like receptor 1)
- ALKAL1 (ALK and LTK ligand 1)
- PEAK3 (PEAK family member 3)
- CD70 (CD70 molecule)
- ABTB1 (ankyrin repeat and BTB domain containing 1)
- GC (GC vitamin D binding protein)
- EBF4 (EBF transcription factor 4)
- CH25H (cholesterol 25-hydroxylase)
- MYO3B (myosin IIIB)
- C1QL3 (complement C1q like 3)
- CLDN23 (claudin 23)
- LCN2 (lipocalin 2)
- FBP2 (fructose-bisphosphatase 2)
- TRIM3 (tripartite motif containing 3)
- ZNF630 (zinc finger protein 630)
- PLEKHA4 (pleckstrin homology domain containing A4)
- TXK (TXK tyrosine kinase)
- SPTLC1 (serine palmitoyltransferase long chain base subunit 1)
- PPP1R13L (protein phosphatase 1 regulatory subunit 13 like)
- POLR3GL (RNA polymerase III subunit GL)
- ELF3 (E74 like ETS transcription factor 3)
- ESYT3 (extended synaptotagmin 3)
- ITGA2B (integrin subunit alpha 2b)
- CCDC167 (coiled-coil domain containing 167)
- KDELR3 (KDEL endoplasmic reticulum protein retention receptor 3)
- LDOC1 (LDOC1 regulator of NFKB signaling)
- SLC25A48 (solute carrier family 25 member 48)
- PPP2R2B (protein phosphatase 2 regulatory subunit Bbeta)
- ZNF800 (zinc finger protein 800)
- PRR13 (proline rich 13)
- CFAP300 (cilia and flagella associated protein 300)
- PIH1D1 (PIH1 domain containing 1)
- ACAT1 (acetyl-CoA acetyltransferase 1)
- SMG5 (SMG5 nonsense mediated mRNA decay factor)
- CDK4 (cyclin dependent kinase 4)
- ATP5F1C (ATP synthase F1 subunit gamma)
- KBTBD11 (kelch repeat and BTB domain containing 11)
- SHISAL2A (shisa like 2A)
- FABP5 (fatty acid binding protein 5)
- CETN2 (centrin 2)
- ELOVL1 (ELOVL fatty acid elongase 1)
- RNPEPL1 (arginyl aminopeptidase like 1)
- KCTD7 (potassium channel tetramerization domain containing 7)
- CTTN (cortactin)
- RUNDC1 (RUN domain containing 1)
- FOXO3 (forkhead box O3)
- ECH1 (enoyl-CoA hydratase 1)
- POLA2 (DNA polymerase alpha 2, accessory subunit)
- DOT1L (DOT1 like histone lysine methyltransferase)
- CLNS1A (chloride nucleotide-sensitive channel 1A)
- PFKP (phosphofructokinase, platelet)
- SLC71A1 (solute carrier family 71 member 1)
- ACVR2A (activin A receptor type 2A)
- ARL8B (ARF like GTPase 8B)
- PPIL6 (peptidylprolyl isomerase like 6)
- MSS51 (MSS51 mitochondrial translational activator)
- BCAN (brevican)
- FBXO24 (F-box protein 24)
- TTC21A (tetratricopeptide repeat domain 21A)
- GBGT1 (globoside alpha-1,3-N-acetylgalactosaminyltransferase 1 (FORS blood group))
- FGFR3 (fibroblast growth factor receptor 3)
- CYP51A1 (cytochrome P450 family 51 subfamily A member 1)
- FNBP4 (formin binding protein 4)
- ZNF829 (zinc finger protein 829)
- AGFG1 (ArfGAP with FG repeats 1)
- SEZ6 (seizure related 6 homolog)
- CCDC30 (coiled-coil domain containing 30)
- IGF1 (insulin like growth factor 1)
- TMOD2 (tropomodulin 2)
- AKR7A2 (aldo-keto reductase family 7 member A2)
- NPHP4 (nephrocystin 4)
- OTUD5 (OTU deubiquitinase 5)
- KCTD2 (potassium channel tetramerization domain containing 2)
- PHPT1 (phosphohistidine phosphatase 1)
- PRKD3 (protein kinase D3)
- VDR (vitamin D receptor)
- RUSC1 (RUN and SH3 domain containing 1)
- RCN3 (reticulocalbin 3)
- IFIT3 (interferon induced protein with tetratricopeptide repeats 3)
- AMOT (angiomotin)
- KHSRP (KH-type splicing regulatory protein)
- EEF1B2 (eukaryotic translation elongation factor 1 beta 2)
- SDHAF1 (succinate dehydrogenase complex assembly factor 1)
- FILIP1 (filamin A interacting protein 1)
- YTHDF2 (YTH N6-methyladenosine RNA binding protein F2)
- DEXI (Dexi homolog)
- UPRT (uracil phosphoribosyltransferase homolog)
- MEI4 (meiotic double-stranded break formation protein 4)
- CAPN10 (calpain 10)
- PORCN (porcupine O-acyltransferase)
- CINP (cyclin dependent kinase 2 interacting protein)
- ARAP3 (ArfGAP with RhoGAP domain, ankyrin repeat and PH domain 3)
- TMEM263 (transmembrane protein 263)
- LPAR1 (lysophosphatidic acid receptor 1)
- ALOX5 (arachidonate 5-lipoxygenase)
